# BRD-K07303502_Arachidonyl trifluoro-methyl ketone_A375_24.0_h_80.0_um

Organism: Homo sapiens
Source: Harmonizome dataset LINCS L1000 CMAP Signatures of Differentially Expressed Genes for Small Molecules
Set type: small molecule perturbation
Association: gene-small molecule associations by differential expression of gene following small molecule perturbation
Measurement: gene expression by L1000 assay

Increased expression (220):
KLF4, TFPI2, GAREM1, WT1, DNMT3A, TPSB2, FOSB, H2BC6, ORM1, PHLDA2, MTSS1, HSPA1A, RGS16, ZNF331, RAPGEF5, DUSP1, HSPA6, IGL, LOC100505650, CCNA1, ID1, GJA1, IGFBP5, JUNB, VEGFA,
SIK1, TOX, FUT1, SPP1, H2BC21, EZR, KRT8, CA2, H2AC8, JCHAIN, ID4, ADM, GRB7, TCF4, CD69, XIST, H2AC6, IRAG2, AZGP1, HMGCS1, PCDH17, CX3CR1, BTG2, EGR1, SPARCL1,
PTPRC, KCNJ2, LGMN, PTGER4, RGS2, MEIS2, RSAD2, EDN1, TGIF1, SERPINI1, ID2, IER2, S100P, EFHD1, CD24, SERPINA1, H3C10, ACTG2, SCGB2A2, CXCL11, MAFF, SLC2A3, KLF11, IFI6, ZNF423,
STC1, TRIM36, SCGB2A1, LYN, H2BC5, BAG3, CHORDC1, PDGFRA, NR4A2, TXNL4B, LRP12, PAPSS2, BLNK, PLVAP, HILPDA, TESK1, PIK3CA, PAWR, PEG10, JUN, RNF38, SCGB1D2, SH3BGRL, FILIP1L, PEG3,
TOB1, PTPRO, PPP1R15A, BTG1, C1orf56, MT1M, CPE, ASS1, THBD, CXCL10, EPAS1, H2BC10, RGS1, IDO1, CRABP1, GATA2, PNP, MT1F, DIPK1A, CXCL9, H1-2, SQLE, H2BC12L, MYC, ARID5B,
ZFPM2, H2BC4, TYROBP, ST18, H2BC7, FRY, SGK1, NR4A1, RGS13, CLC, ZBTB10, CADM1, C1QA, HSD17B6, H2BC9, HLA-DQA1, FRZB, NR4A3, HBEGF, GEM, HMOX1, ITM2A, AQP1, RUBCNL, ID3,
UGDH, PIK3R3, SOX4, HES1, PHLDA1, MMP1, SWAP70, RCBTB2, IFRD1, IRF1, RGCC, ODC1, LPAR6, ARL4C, 1060P11.3, KRT23, FGL2, DENND1B, ADIRF, MCL1, EGLN3, RHOB, RTN2, TPBG, PTN,
DNAJB1, PLA2G4A, TSPAN13, DNAJA1, H2BC12, CLU, LIMCH1, PADI2, PTGS2, PLEKHM1, TRIB1, ZFP36, LDB2, CD200, CXCR4, H2BC8, CRABP2, CHAC1, MMP7, DEPP1, ZFP36L1, ATF3, MMP9, CCL8, CITED2,
CCN1, PLAU, KLF6, DUSP5, IER5, CPA3, TPSAB1, SST, TUFT1, AMIGO2, FXYD6, TNFSF10, PMAIP1, PPP1R3C, HSPH1, DOK5, ISG15, DNAJB4, PELI1, PLAGL1

Decreased expression (132):
- AARS1 (alanyl-tRNA synthetase 1)
- ACSL1 (acyl-CoA synthetase long chain family member 1)
- ACTN1 (actinin alpha 1)
- ADO (2-aminoethanethiol dioxygenase)
- ANXA7 (annexin A7)
- ARL6IP5 (ARF like GTPase 6 interacting protein 5)
- ATP1A1 (ATPase Na+/K+ transporting subunit alpha 1)
- ATP6V0E2 (ATPase H+ transporting V0 subunit e2)
- B3GNT1
- BLVRA (biliverdin reductase A)
- BNIP3L (BCL2 interacting protein 3 like)
- BST2 (bone marrow stromal cell antigen 2)
- C5orf15 (chromosome 5 open reading frame 15)
- CCDC85B (coiled-coil domain containing 85B)
- CCNG1 (cyclin G1)
- CD151 (CD151 molecule (Raph blood group))
- CD59 (CD59 molecule (CD59 blood group))
- CDK1 (cyclin dependent kinase 1)
- CENPF (centromere protein F)
- CHPT1 (choline phosphotransferase 1)
- CMTM6 (CKLF like MARVEL transmembrane domain containing 6)
- CNPY2 (canopy FGF signaling regulator 2)
- COA3 (cytochrome c oxidase assembly factor 3)
- COASY (Coenzyme A synthase)
- CSGALNACT1 (chondroitin sulfate N-acetylgalactosaminyltransferase 1)
- CST3 (cystatin C)
- CTSB (cathepsin B)
- CTTN (cortactin)
- CXCL14 (C-X-C motif chemokine ligand 14)
- CYFIP2 (cytoplasmic FMR1 interacting protein 2)
- DAG1 (dystroglycan 1)
- DCXR (dicarbonyl and L-xylulose reductase)
- DLGAP5 (DLG associated protein 5)
- ECI2 (enoyl-CoA delta isomerase 2)
- EMP3 (epithelial membrane protein 3 (MAM blood group))
- ERBB3 (erb-b2 receptor tyrosine kinase 3)
- EXOSC4 (exosome component 4)
- FKBP10 (FKBP prolyl isomerase 10)
- G6PC3 (glucose-6-phosphatase catalytic subunit 3)
- GAA (alpha glucosidase)
- GALNT2 (polypeptide N-acetylgalactosaminyltransferase 2)
- GAS7 (growth arrest specific 7)
- GLRX5 (glutaredoxin 5)
- GOLGA8A (golgin A8 family member A)
- GPX1 (glutathione peroxidase 1)
- GSDME (gasdermin E)
- GSTP1 (glutathione S-transferase pi 1)
- HLA-DPB1 (major histocompatibility complex, class II, DP beta 1)
- HOXC6 (homeobox C6)
- HSD17B4 (hydroxysteroid 17-beta dehydrogenase 4)
- ICMT (isoprenylcysteine carboxyl methyltransferase)
- IL6ST (interleukin 6 cytokine family signal transducer)
- IMP3 (IMP U3 small nucleolar ribonucleoprotein 3)
- IMPDH2 (inosine monophosphate dehydrogenase 2)
- ITPK1 (inositol-tetrakisphosphate 1-kinase)
- KAZN (kazrin, periplakin interacting protein)
- KDELR2 (KDEL endoplasmic reticulum protein retention receptor 2)
- KDM4B (lysine demethylase 4B)
- KIF1B (kinesin family member 1B)
- KIF20A (kinesin family member 20A)
- LAMC1 (laminin subunit gamma 1)
- LGALS3BP (galectin 3 binding protein)
- LIPA (lipase A, lysosomal acid type)
- LY6D (lymphocyte antigen 6 family member D)
- MAGED1 (MAGE family member D1)
- MGAT2 (alpha-1,6-mannosyl-glycoprotein 2-beta-N-acetylglucosaminyltransferase)
- MSRB2 (methionine sulfoxide reductase B2)
- MYH10 (myosin heavy chain 10)
- NAT1 (N-acetyltransferase 1)
- NCOR2 (nuclear receptor corepressor 2)
- NIPSNAP1 (nipsnap homolog 1)
- NISCH (nischarin)
- NME4 (NME/NM23 nucleoside diphosphate kinase 4)
- NNT (nicotinamide nucleotide transhydrogenase)
- NOTCH2 (notch receptor 2)
- NPC2 (NPC intracellular cholesterol transporter 2)
- NPY (neuropeptide Y)
- NRIP1 (nuclear receptor interacting protein 1)
- NUP210 (nucleoporin 210)
- OSBPL8 (oxysterol binding protein like 8)
- PCBP4 (poly(rC) binding protein 4)
- PCYOX1L (prenylcysteine oxidase 1 like)
- PDLIM2 (PDZ and LIM domain 2)
- PDLIM4 (PDZ and LIM domain 4)
- PDS5A (PDS5 cohesin associated factor A)
- PGM1 (phosphoglucomutase 1)
- PI3 (peptidase inhibitor 3)
- PRDX3 (peroxiredoxin 3)
- PRKCA (protein kinase C alpha)
- PRKCD (protein kinase C delta)
- PRR7 (proline rich 7, synaptic)
- PTGES (prostaglandin E synthase)
- PURA (purine rich element binding protein A)
- QDPR (quinoid dihydropteridine reductase)
- RCN1 (reticulocalbin 1)
- RDH11 (retinol dehydrogenase 11)
- RPS11 (ribosomal protein S11)
- RPS6KA1 (ribosomal protein S6 kinase A1)
- SACM1L (SAC1 like phosphatidylinositide phosphatase)
- SACS (sacsin molecular chaperone)
- SCP2 (sterol carrier protein 2)
- SEC23A (SEC23 homolog A, COPII component)
- SEPHS1 (selenophosphate synthetase 1)
- SERPINB3 (serpin family B member 3)
- SERPINB6 (serpin family B member 6)
- SET (SET nuclear proto-oncogene)
- SIAH2 (siah E3 ubiquitin protein ligase 2)
- SKIC8 (SKI8 subunit of superkiller complex)
- SLC25A15 (solute carrier family 25 member 15)
- SLC26A2 (solute carrier family 26 member 2)
- SLC7A1 (solute carrier family 7 member 1)
- SMAD3 (SMAD family member 3)
- SORD (sorbitol dehydrogenase)
- SPARC (secreted protein acidic and cysteine rich)
- SRPX (sushi repeat containing protein X-linked)
- STOM (stomatin)
- STUB1 (STIP1 homology and U-box containing protein 1)
- SUV39H1 (SUV39H1 histone lysine methyltransferase)
- SVIL (supervillin)
- TBC1D16 (TBC1 domain family member 16)
- TBL1X (transducin beta like 1 X-linked)
- TCN1 (transcobalamin 1)
- TMBIM6 (transmembrane BAX inhibitor motif containing 6)
- TMED10 (transmembrane p24 trafficking protein 10)
- TMF1 (TATA element modulatory factor 1)
- TMX4 (thioredoxin related transmembrane protein 4)
- TNFRSF10B (TNF receptor superfamily member 10b)
- TSPAN3 (tetraspanin 3)
- UBE2E1 (ubiquitin conjugating enzyme E2 E1)
- UQCR10 (ubiquinol-cytochrome c reductase, complex III subunit X)
- WFDC2 (WAP four-disulfide core domain 2)
- ZCCHC24 (zinc finger CCHC-type containing 24)
